LJP005 HA1E 24H-GDC-0980-1.11
Homo sapiens, Enrichr library LINCS L1000 Chem Pert

Set type: genes differentially expressed after treatment with a drug or compound
Resource: https://clue.io/

Up-regulated or higher (59):
A2M, ACTA2, AHNAK2, ALDH5A1, AMIGO2, ASPN, CAMK2N1, CCL5, CD44, CD55, CDC42BPA, CDK19, CDKN1A, CHI3L1, CHI3L2, CHN1, CLEC2B, CREBL2, CTSK, CTTN, DENND2D, DEPP1, DNAJB6, DUSP6, EDN1,
FAP, GPNMB, GPR137B, GPR161, GPR37, GSDMB, GZMA, HOPX, HSD17B11, IGBP1, IGL, ITPKB, KCNN4, LCK, LOC100272216, MACF1, MPDZ, MS4A1, NELL2, NOP53, NR1H2, PLSCR4, PRKAR1A, PROS1, RGCC,
SERPINF1, SPRY2, STXBP1, SYNE2, TANK, TGIF1, TPP1, TSEN2, YBX3

Down-regulated or lower (81):
- SORD (sorbitol dehydrogenase)
- PDZK1 (PDZ domain containing 1)
- TOMM34 (translocase of outer mitochondrial membrane 34)
- GSTM3 (glutathione S-transferase mu 3)
- MLLT11 (MLLT11 transcription factor 7 cofactor)
- SUB1 (SUB1 regulator of transcription)
- SLC39A14 (solute carrier family 39 member 14)
- ASNS (asparagine synthetase (glutamine-hydrolyzing))
- ARG2 (arginase 2)
- PHGDH (phosphoglycerate dehydrogenase)
- LPL (lipoprotein lipase)
- IDI1 (isopentenyl-diphosphate delta isomerase 1)
- ALDOA (aldolase, fructose-bisphosphate A)
- ANPEP (alanyl aminopeptidase, membrane)
- TNFAIP3 (TNF alpha induced protein 3)
- L1CAM (L1 cell adhesion molecule)
- APOA2 (apolipoprotein A2)
- HMGCS1 (3-hydroxy-3-methylglutaryl-CoA synthase 1)
- ABAT (4-aminobutyrate aminotransferase)
- P3H2 (prolyl 3-hydroxylase 2)
- PDIA3 (protein disulfide isomerase family A member 3)
- GLIPR1 (GLI pathogenesis related 1)
- GPC3 (glypican 3)
- PITRM1 (pitrilysin metallopeptidase 1)
- PAX8 (paired box 8)
- DDIT4 (DNA damage inducible transcript 4)
- SCARB1 (scavenger receptor class B member 1)
- SCD (stearoyl-CoA desaturase)
- FKBP14 (FKBP prolyl isomerase 14)
- CXCL5 (C-X-C motif chemokine ligand 5)
- CXCL8 (C-X-C motif chemokine ligand 8)
- PNP (purine nucleoside phosphorylase)
- GPX3 (glutathione peroxidase 3)
- EXT1 (exostosin glycosyltransferase 1)
- PDLIM2 (PDZ and LIM domain 2)
- CCL2 (C-C motif chemokine ligand 2)
- PSAT1 (phosphoserine aminotransferase 1)
- RAB5IF (RAB5 interacting factor)
- TSPAN8 (tetraspanin 8)
- EGF (epidermal growth factor)
- CORO1C (coronin 1C)
- CXCL6 (C-X-C motif chemokine ligand 6)
- H2BC12 (H2B clustered histone 12)
- QPRT (quinolinate phosphoribosyltransferase)
- NAT1 (N-acetyltransferase 1)
- ALDOC (aldolase, fructose-bisphosphate C)
- CTSC (cathepsin C)
- P4HA2 (prolyl 4-hydroxylase subunit alpha 2)
- MAGED1 (MAGE family member D1)
- ROBO1 (roundabout guidance receptor 1)
- CYP1B1 (cytochrome P450 family 1 subfamily B member 1)
- XBP1 (X-box binding protein 1)
- DHCR24 (24-dehydrocholesterol reductase)
- MSMO1 (methylsterol monooxygenase 1)
- SRPRB (SRP receptor subunit beta)
- KCNJ16 (potassium inwardly rectifying channel subfamily J member 16)
- HMGCR (3-hydroxy-3-methylglutaryl-CoA reductase)
- MAP2K3 (mitogen-activated protein kinase kinase 3)
- PYCR1 (pyrroline-5-carboxylate reductase 1)
- PGM1 (phosphoglucomutase 1)
- UCHL3 (ubiquitin C-terminal hydrolase L3)
- BNIP3 (BCL2 interacting protein 3)
- OAT (ornithine aminotransferase)
- TARP (TCR gamma alternate reading frame protein)
- ME1 (malic enzyme 1)
- IFIT1 (interferon induced protein with tetratricopeptide repeats 1)
- CXCL1 (C-X-C motif chemokine ligand 1)
- INSIG1 (insulin induced gene 1)
- IGFBP3 (insulin like growth factor binding protein 3)
- PLOD2 (procollagen-lysine,2-oxoglutarate 5-dioxygenase 2)
- LDLR (low density lipoprotein receptor)
- KLF4 (KLF transcription factor 4)
- IFI44 (interferon induced protein 44)
- COL9A3 (collagen type IX alpha 3 chain)
- TSPYL1 (TSPY like 1)
- TNC (tenascin C)
- TARS1 (threonyl-tRNA synthetase 1)
- ALB (albumin)
- TSLIG3A (tRNA splicing ligase complex subunit 3A)
- CPVL (carboxypeptidase vitellogenic like)
- ODC1 (ornithine decarboxylase 1)
